# LJP005 SKBR3 24H-radicicol-0.12

Organism: Homo sapiens
Source: Enrichr library LINCS L1000 Chem Pert
Set type: genes differentially expressed after treatment with a drug or compound
Resource: https://clue.io/

Up-regulated or higher (70):
- ZNF451 (zinc finger protein 451)
- CRABP1 (cellular retinoic acid binding protein 1)
- PRUNE1 (prune exopolyphosphatase 1)
- SCGB1D2 (secretoglobin family 1D member 2)
- AUTS2 (activator of transcription and developmental regulator AUTS2)
- GOLM1 (golgi membrane protein 1)
- ELF5 (E74 like ETS transcription factor 5)
- IGFBP7 (insulin like growth factor binding protein 7)
- RHOBTB1 (Rho related BTB domain containing 1)
- PDZD8 (PDZ domain containing 8)
- CCNG2 (cyclin G2)
- ZNF652 (zinc finger protein 652)
- AFF1 (ALF transcription elongation factor 1)
- EEF1A2 (eukaryotic translation elongation factor 1 alpha 2)
- CCNG1 (cyclin G1)
- GOLGB1 (golgin B1)
- HSPA8 (heat shock protein family A (Hsp70) member 8)
- EIF3F (eukaryotic translation initiation factor 3 subunit F)
- H2BC8 (H2B clustered histone 8)
- PTGER4 (prostaglandin E receptor 4)
- CYB5R2 (cytochrome b5 reductase 2)
- ACSM3 (acyl-CoA synthetase medium chain family member 3)
- FXR1 (FMR1 autosomal homolog 1)
- DNAJB1 (DnaJ heat shock protein family (Hsp40) member B1)
- OLA1 (Obg like ATPase 1)
- KRT19 (keratin 19)
- ZBTB18 (zinc finger and BTB domain containing 18)
- FOXJ3 (forkhead box J3)
- SH3YL1 (SH3 and SYLF domain containing 1)
- EIF4B (eukaryotic translation initiation factor 4B)
- GUSBP3 (GUSB pseudogene 3)
- PDZK1IP1 (PDZK1 interacting protein 1)
- MB (myoglobin)
- RPL22 (ribosomal protein L22)
- DDX3Y (DEAD-box helicase 3 Y-linked)
- HSPA2 (heat shock protein family A (Hsp70) member 2)
- PABPC4 (poly(A) binding protein cytoplasmic 4)
- FNBP1 (formin binding protein 1)
- HSPD1 (heat shock protein family D (Hsp60) member 1)
- KLHL24 (kelch like family member 24)
- GABRP (gamma-aminobutyric acid type A receptor subunit pi)
- CFB (complement factor B)
- RARRES1 (retinoic acid receptor responder 1)
- RHOBTB3 (Rho related BTB domain containing 3)
- CLDN8 (claudin 8)
- MMUT (methylmalonyl-CoA mutase)
- MME (membrane metalloendopeptidase)
- RBP1 (retinol binding protein 1)
- TOMM34 (translocase of outer mitochondrial membrane 34)
- HOXA10 (homeobox A10)
- RPS4Y1 (ribosomal protein S4 Y-linked 1)
- BEX3 (brain expressed X-linked 3)
- RCN1 (reticulocalbin 1)
- N4BP2L2 (NEDD4 binding protein 2 like 2)
- PDCD4 (programmed cell death 4)
- HSPA1A (heat shock protein family A (Hsp70) member 1A)
- LSM5 (LSM5 homolog, U6 small nuclear RNA and mRNA degradation associated)
- WASHC4 (WASH complex subunit 4)
- NFAT5 (nuclear factor of activated T cells 5)
- SAT1 (spermidine/spermine N1-acetyltransferase 1)
- NR2F2 (nuclear receptor subfamily 2 group F member 2)
- AMACR (alpha-methylacyl-CoA racemase)
- CLEC11A (C-type lectin domain containing 11A)
- PLAGL1 (PLAG1 like zinc finger 1)
- HSP90AB1 (heat shock protein 90 alpha family class B member 1)
- LCN2 (lipocalin 2)
- CRYZ (crystallin zeta)
- ACSL1 (acyl-CoA synthetase long chain family member 1)
- ARHGAP29 (Rho GTPase activating protein 29)
- GOLPH3L (golgi phosphoprotein 3 like)

Down-regulated or lower (56):
NTS, SULF1, PAFAH1B3, OSBPL10, XIST, CCN2, NFKBIA, AMIGO2, TM4SF1, SPON1, TGFBI, SLC20A1, NQO1, S100A2, ZFP36L2, LRP8, EIF4EBP1, CKLF, CCL2, EMP1, RAB5IF, ID2, ITGAE, IER3, PRKCD,
THBS1, ID3, MKNK1, REEP5, BCAT1, SPP1, TRIB3, ABCC3, CSTA, PTGS2, NTRK2, FOXG1, RELB, JAG1, COL11A1, CSRP1, ID1, MGP, SLC7A11, IFI44L, SERPINB5, ALOX5, PXMP2, PRKCI, SERPINE1,
MMD, LTB, CDC45, PHLDA1, PNP, COMP
